Organism: Homo sapiens
Source: Harmonizome dataset Carcinogenome Chemical Perturbation Carcinogenicity Signatures
Set type: small molecule perturbation
Association: gene-small molecule perturbation associations by differential expression of gene following small molecule perturbation
Measurement: gene expression by L1000 assay

Increased expression (42):
TIMP2, ZNF586, MSRA, SUV39H1, PHKA1, C2CD2, CASP2, ABHD4, ST6GALNAC2, DYRK3, NR1H2, CRELD2, VAPB, AXIN1, TSPAN1, KRTAP5-2, ZNF134, ZNF552, MKLN1, U2AF2, PGPEP1, GPR143, SLC75A1, ABCD1, GSTK1,
CXCR1, ARSF, WDR4, SPPL2A, TBC1D19, SLC45A2, REPIN1, CMPK1, RABL6, GFRA3, TATDN2, MEX3C, TRABD, NRBF2, THOP1, PRRX1, KCTD11

Decreased expression (23):
ISOC1, PSMD10, COG7, CXADR, MT1X, EIF5, TMEM97, POLR3E, TUBB6, ATG4A, BMP4, CPNE3, COL4A5, AHR, MRTFB, CD2AP, UBE2J1, MARK3, SMARCAL1, DDX10, ATF7IP2, FAM234B, SNAP29

Gene set: CRCGN015_HEPG2_48H:D05
fm550 perturbation at 48 h in HEPG2 (Carcinogenome)
